# Genes Up-Regulated In HD Grade 2 Markers In Human Frontal Lobe BA4 (HG-U133B) GSE3790

Organism: Mus musculus
Source: Enrichr library HDSigDB Mouse 2021
Set type: gene signatures collected for Huntington's disease research
Resource: https://www.hdinhd.org/

Genes (95):
Acss3, Ak4, Amer2, Anapc16, Aqp4, Arhgap5, Arhgef26, Asph, B3gat2, Bbx, Bdh2, Bmpr1b, Brwd1, Camta1, Cbfa2t2, Ccdc117, Chpt1, Cnih4, Cybrd1, Dis3l2, Dlg1, Dll1, Dock9, Dtna, Erbin,
Fam107b, Fdft1, Fkbp5, Gabrg1, Gjb6, Gkap1, Glis3, Gna13, Golim4, Gpr155, Gprc5b, Gtf3a, Igdcc4, Il17rb, Ino80d, Itgb8, Kdm1b, Kdsr, Klhl24, Kmt2c, Lats2, Lcor, Lifr, Lix1, Lrp2,
Malat1, Maml2, Megf10, Mgst1, Mir100hg, Msi2, Nfia, Nhsl1, Npas3, Pax6, Pdk4, Pm20d2, Ppm1k, Ppp4r2, Rassf8, Rftn2, Rfx4, Rhobtb3, Rnf182, Sall3, Sash1, Slc14a1, Slc16a9, Slc18b1, Slc25a18,
Slc38a2, Slc44a1, Slc7a2, Smad1, Smad5, Sos1, Sox2, Ston2, Sytl4, Tead1, Tgfb2, Tgfbr3, Tlcd4, Tnrc6b, Uhrf1, Yap1, Zbtb20, Zc3h12c, Zic2, Znrf3

Study: GSE3790
